Gene list: CH-223191 Skin Biopsy (Lesion) 16hrs GSE47944
Species: Homo sapiens
Database: Enrichr library RNA-Seq Disease Gene and Drug Signatures from GEO
Study: GSE47944
Set type: genes differentially expressed between conditions of a GEO RNA-seq study
Resource: http://www.ncbi.nlm.nih.gov/geo/

Up-regulated or higher (498):
STK40 SEC24D BLTP2 SRSF3 LAD1 CAST SAMD9L NNMT B2M HLA-B EIF5 TNFRSF1A TENT5A MT-ND3 RPS2 MT-CO3 MIDEAS MYL6 ACTN4 PMAIP1 IRF1 ABI1 STEAP4 DDX3Y IRF6
LTF IFI44L HYOU1 SERBP1 MT2A GNL2 RSL1D1 SRSF2 RACK1 MYO9B HLA-E XPOT COPB1 SAMD9 ATP1A1 RSAD2 CCT5 BTAF1 YME1L1 RNH1 DDX21 MYH9 NONO SEC61A1 NUPR1
ACIN1 ILF3 XAF1 MIF MT-ND4L EIF2S2 CRYBG2 STAT2 VCAN PAICS HNRNPU IGFBP5 EIF1AX TNFAIP3 KDM3A ETS2 IL6ST TMED9 RPL36 MED15 GSN CD59 APOBEC3A MT-ATP8 NUCLEOLIN
HSPA5 LCE1C EPRS1 SLFN5 TPM3 DCN H1-0 PNRC1 TPBG NRARP CD163 MT-CYB MLEC FAM157A MX1 SLC12A2 CA2 UBR4 TRIM22 SH3BP2 PCOLCE SLC2A1 VEZT ELN CIART
DDX5 ITGB4 UBE2L6 ITPRID2 ANXA2 RPLP1 PRG4 VKORC1 MT-ND1 RPSA TAF1D EIF4B CALR CD99 HSP90AA1 IPO7 DTX3L CYB5R2 UBE2O IFI6 ICAM1 ARHGAP21 BIRC3 EIF3B PLXNA1
XPO1 WDR1 COPS2 SLC25A6 HNRNPDL CTNNB1 GBP2 PA2G4 KPNB1 HDLBP MGP CTNNA1 MAP4K4 MT-ND2 ERO1A EIF3C RPL41 TYMP PLSCR1 DNAJC3 NFKBIA NDE1 GUK1 MSN EWSR1
LDLR HERPUD1 CXCL12 EIF4A2 ADAR CLIC4 TRIM25 TNFAIP2 HNRNPL IFITM3 RPL27A HNRNPA1 RPS26 ZNF207 LDHA PKD1 ANKLE2 PDIA3 DDR2 CYCS BMP2 MFGE8 CAPN2 COL1A1 BCKDK
CSF1 KRT1 IFI16 CLIC1 PTX3 C3 CCDC80 PDGFRA OAS1 TUBB CD248 MT-CO2 RPL4 PTPN12 RAP2B XRCC5 KLF6 IL20 TGM1 MAPK6 AC004057 LENG8 NFKBIZ EIF3CL CTSZ
FLNA PLA2G2A RPL7A SRPRA ATF4 ISG15 RPL18A EIF4A1 RAN XBP1 HNRNPH1 IL1R1 MX2 MT-CO1 PPIB TRIB3 ACTG1 KTN1 RPS16 SELE SMG1 AC010970 THRAP3 MT-ND5 KHDRBS1
TINF2 HSP90AB1 HNRNPC RBCK1 SPP1 IFI44 TET3 STAT1 PDIA4 HSPH1 DHX9 HCAR2 NECTIN4 OAS2 RPS15A DEPP1 IRF9 KRT16 GRHL3 TRIM29 IFITM1 RPL37A ACTB LY6E TICAM1
KCMF1 CLDN1 PGM3 LGALS1 RIGI CLU CCT8 APOL6 CHST2 EIF5B BACH1 ZFYVE9 NPM1 PPP6R1 RPL23AP42 CTSV KRT2 FLG2 CCT3 SRP72 FUS SPARC TUBA1C RNF19B SCARA3
LRRFIP2 TXNDC5 LORICRIN SOD2 PFKL CEBPD CLEC3B CD164 AKAP17A ARHGDIA BHLHE40 PTP4A1 LARS1 AP2M1 ARRDC3 COL3A1 PDIA6 MT1X CMPK2 MINK1 PATL1 CFD RNF213 CCNL1 HELZ2
CCND1 MARCKS ITGB1 ARHGAP5 HNRNPM SLC6A8 MYO10 PNPT1 NXF1 MARS1 MT-ATP6 STAT6 AUP1 RPL17 U2AF2 CRYAB UAP1 DNAJA1 DSG1 GBP1 HCAR3 CSDE1 SERPINE1 TAP1 SF3B2
SP100 FBN1 PHLDA2 IFIT5 SFPQ TUBB2A SSR2 NEU1 FKBP5 SGK1 RNF144B DAB2 CTSL NAMPT PRNP ERRFI1 RPL13 LCE1A SERP1 SF3B1 ZFC3H1 ALAS1 FSTL1 CXCL10 GTPBP1
SYVN1 TLCD3A SHISA5 VCL KANK1 C6orf62 CNKSR3 IARS1 PELI1 HIP1R S100A10 ILF2 ANXA1 PIEZO1 SERPINH1 COXFA4L2 PLIN2 PLS3 CFB IRF7 AL513122 RPS28 SURF4 NOP53 SAA1
NUP58 VMP1 RBM39 WTAP PFN1 EEF2 PRRX1 CCL20 MBD1 TAP2 TRIM28 SEC31A HSP90B1 SEMA4B PLEC IGFBP3 SLC20A1 UBA52 CNOT12 MSMO1 IL36G HLA-C DHX15 ZNFX1 TCP1
IFIT2 COL1A2 SLC7A2 SUN1 GOLGA4 PML HSPA9 TARS1 APOL1 APOD SRRM2 FBLN1 ATP2B4 DST OAS3 YBX1 PRRC2A TNXB SLC9A1 TGFBR2 CCT2 RPL28 PTMA CYB5R3 RGPD6
IFIT1 COPB2 RIPOR1 GNL3 PARP14 HNRNPK MT-ND4 HNRNPR RPL14 MTCO3P12 DDX60L SAMHD1 EPHA2 GFPT1 CCT6A NDRG1 TMSB10 PPTC7 RPN1 LGALS3 HSPA8 DDX39B SLC16A1 S100A6 HNRNPA2B1
BCL2L2 FNBP4 LAP3 TMED2 S100A11 CRISPLD2 MATR3 TPR SRSF1 CDH3 IFFO2 ARL5B SAA2 IFIH1 EIF2AK2 CP RPS6 TNFRSF10B FLG TUBA1B IFIT3 HLA-A RPL7 EMP3 HSPD1
GARS1 SH3GL1 DAPK3 CAV1 CLK1 RPL35 ANXA5 H1-2 HNRNPD RPL29 PALLD HAS3 EIF4G2 ACTR3 CD68 KRT6C HNRNPA3 PER1 PARP9 HERC6 CDH1 UBE2Z UGDH

Down-regulated or lower (498):
A2ML1, ABCA1, ABCA12, ABHD2, ABL1, ABLIM1, ACOX1, ACP7, ACTR2, ADAMTS4, ADIPOR2, ADM, AEBP1, AFF4, AHNAK, AHNAK2, ALDH1A3, ALDH2, ALDOA, ALOX12B, ALOX15B, ANGPTL4, ANKRD13A, ANPEP, APLP2,
APP, AQP1, ARG1, ARHGEF18, ARID5B, ARL4C, ARRDC4, ASPRV1, ATF3, ATP12A, ATP1B1, ATP1B3, ATP2A2, ATP5F1A, ATP5F1B, ATP6V1A, ATP6V1B2, AVPI1, BCAP31, BNIP3L, BTG1, BZW1, C1orf116, C1R, C1S,
CA12, CALM1, CALML3, CALML5, CANX, CAPN1, CARHSP1, CASP14, CCN1, CCNI, CD24, CD74, CD82, CD9, CDKN1A, CDON, CDSN, CEACAM6, CELSR2, CEMIP, CERS3, CH507-42P11, CHAC1, CHD4, CHP1,
CHSY1, CLCN3, CLIP1, CLMP, CLN8, CLTC, CNFN, CNOT8, COL12A1, COL15A1, COL18A1, COL4A1, COL4A2, COL5A1, COL5A2, COL6A1, COL6A2, COL6A3, CPA4, CPEB4, CPM, CPXM1, CRABP2, CRCT1, CREG1,
CRKL, CRYBG1, CSNK1A1, CSNK1E, CSTA, CSTB, CTC-518B2, CTSA, CTSB, CTSD, CTSK, CXCL8, CXCR4, CYP1B1, CYP4F22, DCD, DDIT4, DEDD2, DEFB4A, DEFB4B, DGAT2, DHCR24, DNAJB1, DNAJB6, DNAJC5,
DOCK9, DPP4, DPYSL2, DSC2, DSC3, DSG3, DSP, DSTN, DUSP1, DUSP7, DYNC1H1, DYNLL1, EAF1, EEF1A1, EGLN3, EGR1, EGR3, EHF, EIF4EBP2, EIF4H, ELL2, ELOVL1, ELOVL4, ELOVL7, EMP1,
ENO1, EP300, EPAS1, EPG5, EPN3, EPS8L1, ESRP1, EZR, FABP5, FADS2, FAT1, FBXO45, FBXW11, FCHSD1, FLNB, FLT1, FMOD, FN1, FNBP1, FOS, FOSB, FOSL1, FOSL2, FOXO3, FRMD6,
FTH1, FTL, FURIN, G0S2, GABARAP, GADD45A, GAPDH, GBA1, GBA2, GDA, GJA1, GJB2, GJB6, GLTP, GM2A, GNA13, GPI, GPNMB, GPR157, GPRC5A, GPT2, GPX3, GREM1, GRN, GSDMA,
H2AC18, H3-3A, H3-3B, HAL, HECTD1, HIF1A, HIPK2, HK1, HK2, HLA-DPA1, HLA-DPB1, HLA-DRA, HLA-DRB1, HMGCR, HMOX1, HOPX, HPSE, HSPA1A, HSPA1B, HSPB8, HSPG2, HUWE1, IDE, IER2, IER3,
IGF2R, IGFBP4, IGSF3, IL1RN, IL36RN, IL6, ILRUN, INHBA, IRF2BP2, ITGA2, ITGA6, ITGB5, ITM2B, ITPRIP, JMY, JUNB, JUND, JUP, KDM2A, KDM5B, KLF3, KLK10, KLK11, KLK13, KLK5,
KLK6, KLK7, KPLCE, KPRP, KRT14, KRT17, KRT23, KRT5, KRT6A, KRT6B, KRT71, KRT80, KRT86, KRTDAP, LAMB3, LAMC1, LAMC2, LAPTM4A, LAPTM5, LCE2A, LCE2C, LCE2D, LCE3A, LCE3D, LCE3E,
LCE6A, LCP1, LGALS7, LIF, LMNA, LOX, LOXL2, LRP1, LRP10, LRRC32, LYPD5, LYZ, MAFF, MAP2K3, MAP3K9, MBOAT2, MEDAG, MGAT1, MKNK2, MME, MMP1, MMP10, MMP14, MMP2, MMP3,
MMP9, MPZL1, MPZL2, MPZL3, MT-ND6, MTPN, MTRNR2L1, MTRNR2L12, MTRNR2L6, MTRNR2L8, MUCL1, MXD1, MYADM, MYH11, MYO1E, MYO5B, NAB2, NACA, NCCRP1, NFAT5, NHSL3, NIBAN2, NID1, NPC1, NR4A1,
NR4A2, NR4A3, NRP1, OGA, OVOL1, P4HB, PABPC1, PAG1, PAM, PEA15, PERP, PFKFB2, PFKFB3, PGAM1, PGLYRP4, PHLDA1, PI3, PI4K2A, PIM1, PKM, PLA2G4B, PLA2G4D, PLCXD1, PLEKHM1, PLXDC2,
POLR2A, POSTN, PPARD, PPIA, PPIF, PPL, PPP2R2C, PRDM1, PROM2, PRR9, PRSS22, PRSS8, PSAP, PSORS1C2, PTGES, PTGS1, PTGS2, QSOX1, RAB10, RAB11A, RAB11FIP1, RAB5A, RALGDS, RANBP9, RARG,
RBBP6, RHCG, RHOA, RNASE7, RNF11, RNF222, RNF39, RORA, RP1-20N18, RPL10, RPL23A, RPL3, RPL34, RPL35A, RPL39, RPL9P8, RPLP0, RPS12, RPS18, RPS27A, RPS29, RPS3A, RPS4X, S100A2, S100A7,
S100A7A, S100A8, SACK1A, SBSN, SCGB2A2, SDC1, SDR9C7, SEC14L1, SERPINB1, SERPINB12, SERPINB13, SERPINB2, SERPINB3, SERPINB4, SERPINB7, SERPINE2, SERTAD2, SFN, SFRP2, SH3PXD2A, SIRPA, SLC2A3, SLC30A1, SLC38A2, SLC43A3,
SLC44A2, SLC5A3, SLC6A6, SLC7A11, SMOX, SMPD3, SON, SORT1, SPINK5, SPINT1, SPNS2, SPON1, SPRR1A, SPRR1B, SPRR2A, SPRR2B, SPRR2D, SPRR2E, SPRR2F, SPRR2G, SPTBN1, SQSTM1, STC1, STK24, STRN,
SULT2B1, TACSTD2, TAOK1, TCHH, TCN1, TGFA, TGFB1, TGM3, THBD, THBS1, THBS2, TIMP1, TIPARP, TM4SF1, TMBIM6, TMEM154, TMEM184A, TMEM45A, TMEM79, TMEM86A, TMPRSS13, TMPRSS4, TMSB4X, TNC, TNFRSF1B,
TNS1, TOB1, TP63, TPI1, TPM4, TPP1, TPT1, TREX2, TSC22D2, TXNRD1, UBC, UBE2H, UBE2R2, UGCG, ULK1, VAT1, VSIG10L, WDR26, YOD1, YWHAQ, ZFP36L1, ZMIZ1, ZNF185
